BRD-K08619574_-666_A375_6.0_h_10.0_um
Homo sapiens, Harmonizome dataset LINCS L1000 CMAP Signatures of Differentially Expressed Genes for Small Molecules

Set type: small molecule perturbation
Association: gene-small molecule associations by differential expression of gene following small molecule perturbation
Measurement: gene expression by L1000 assay

Increased expression (10):
- 1060P11.3
- CHAC1 (ChaC glutathione specific gamma-glutamylcyclotransferase 1)
- FGL2 (fibrinogen like 2)
- GLRX (glutaredoxin)
- GNAS (GNAS complex locus)
- HSPA1A (heat shock protein family A (Hsp70) member 1A)
- NID2 (nidogen 2)
- RTN2 (reticulon 2)
- TPD52L1 (TPD52 like 1)
- VAMP1 (vesicle associated membrane protein 1)

Decreased expression (14):
- CD59 (CD59 molecule (CD59 blood group))
- CDKN2A (cyclin dependent kinase inhibitor 2A)
- CEACAM6 (CEA cell adhesion molecule 6)
- HOPX (HOP homeobox)
- HPGD (15-hydroxyprostaglandin dehydrogenase)
- HPRT1 (hypoxanthine phosphoribosyltransferase 1)
- IFI44 (interferon induced protein 44)
- IFIT1 (interferon induced protein with tetratricopeptide repeats 1)
- PRDX4 (peroxiredoxin 4)
- S100A2 (S100 calcium binding protein A2)
- SLC39A8 (solute carrier family 39 member 8)
- TPSB2 (tryptase beta 2)
- TSPAN3 (tetraspanin 3)
- TXNDC9 (thioredoxin domain containing 9)
